Organism: Homo sapiens
Source: Harmonizome dataset Tahoe Therapeutics Tahoe 100M Perturbation Atlas
Set type: drug perturbation
Association: gene-drug perturbation associations by differential expression of gene following drug perturbation
Measurement: gene expression by RNA-seq

Increased expression (100):
GAPDH EEF2 HSP90AB1 VIM EIF1 MDM2 RPS6 ANXA2 CRIM1 FTL PKM ACTG1 RPS16 PABPC1 FTH1 AKAP12 PPP1R15A RPL23 NPM1 LDHA RPS19 RPL26 RPL13A TPT1 RPLP1
ABTB2 EEF1A1 RPS17 TKT TM4SF1 RHCG RPL4 EEF1G RPS3 GOLGA4 ENO1 STC1 RPS8 MCL1 ARIH1 HSPD1 PGK1 HIVEP2 RACK1 PCBP2 RPL12 CXCL8 RPS13 RPL19 EIF4A1
RPL37A SOD2 FAM107B PTMA TNIP1 UBC HSP90AA1 RPL7 RPL7A RPS2 RPS27A RPS12 HNRNPA1 CEMIP RPLP0 BNIP3L KYNU TOP2A POTEF FLNA MYH9 ELL2 YWHAE RPS23 HERC4
RPL8 RPL31 MT2A EIF3H ERO1A ALCAM RPS25 GPRC5A ARHGAP26 PRRC2C IRAK2 RPS11 DNAJC5 EIF2S3 APP RPS5 SRRM2 RPS24 KTN1 SPTBN1 MATR3 UBA2 TNFAIP3 POLR2A KRT18

Decreased expression (100):
- PDE4D (phosphodiesterase 4D)
- EFNA5 (ephrin A5)
- IGFBP3 (insulin like growth factor binding protein 3)
- AUTS2 (activator of transcription and developmental regulator AUTS2)
- GRB10 (growth factor receptor bound protein 10)
- NDRG1 (N-myc downstream regulated 1)
- PITPNC1 (phosphatidylinositol transfer protein cytoplasmic 1)
- PDE10A (phosphodiesterase 10A)
- EHBP1 (EH domain binding protein 1)
- PAPPA (pappalysin 1)
- MAML3 (mastermind like transcriptional coactivator 3)
- THSD4 (thrombospondin type 1 domain containing 4)
- EGFR (epidermal growth factor receptor)
- RNF213 (ring finger protein 213)
- PHLDB2 (pleckstrin homology like domain family B member 2)
- HMGA2 (high mobility group AT-hook 2)
- PRKCA (protein kinase C alpha)
- ABTB3 (ankyrin repeat and BTB domain containing 3)
- UACA (uveal autoantigen with coiled-coil domains and ankyrin repeats)
- TNS3 (tensin 3)
- RIN2 (Ras and Rab interactor 2)
- NPAS2 (neuronal PAS domain protein 2)
- MYO1E (myosin IE)
- PARP14 (poly(ADP-ribose) polymerase family member 14)
- GPC6 (glypican 6)
- TPM1 (tropomyosin 1)
- PTPRM (protein tyrosine phosphatase receptor type M)
- KIRREL3 (kirre like nephrin family adhesion molecule 3)
- RAI14 (retinoic acid induced 14)
- SLC35F3 (solute carrier family 35 member F3)
- FLNB (filamin B)
- VCL (vinculin)
- ST6GAL2 (ST6 beta-galactoside alpha-2,6-sialyltransferase 2)
- DAPK1 (death associated protein kinase 1)
- RRBP1 (ribosome binding protein 1)
- IGSF11 (immunoglobulin superfamily member 11)
- ZMYND8 (zinc finger MYND-type containing 8)
- BASP1 (brain abundant membrane attached signal protein 1)
- ZBTB20 (zinc finger and BTB domain containing 20)
- TANC2 (tetratricopeptide repeat, ankyrin repeat and coiled-coil containing 2)
- DOCK5 (dedicator of cytokinesis 5)
- SLCO1B3 (solute carrier organic anion transporter family member 1B3)
- PSD3 (pleckstrin and Sec7 domain containing 3)
- RIGI (RNA sensor RIG-I)
- MT1X (metallothionein 1X)
- NRP1 (neuropilin 1)
- DCBLD2 (discoidin, CUB and LCCL domain containing 2)
- BICC1 (BicC family RNA binding protein 1)
- LOXL2 (lysyl oxidase like 2)
- TJP1 (tight junction protein 1)
- MTCL1 (microtubule crosslinking factor 1)
- ANXA4 (annexin A4)
- PLSCR1 (phospholipid scramblase 1)
- ZFHX3 (zinc finger homeobox 3)
- PTPN12 (protein tyrosine phosphatase non-receptor type 12)
- P3H2 (prolyl 3-hydroxylase 2)
- KCNMA1 (potassium calcium-activated channel subfamily M alpha 1)
- LIMCH1 (LIM and calponin homology domains 1)
- CSGALNACT1 (chondroitin sulfate N-acetylgalactosaminyltransferase 1)
- PCSK5 (proprotein convertase subtilisin/kexin type 5)
- ATXN1 (ataxin 1)
- AGAP1 (ArfGAP with GTPase domain, ankyrin repeat and PH domain 1)
- PTPRJ (protein tyrosine phosphatase receptor type J)
- COL5A2 (collagen type V alpha 2 chain)
- NHS (NHS actin remodeling regulator)
- PNPT1 (polyribonucleotide nucleotidyltransferase 1)
- PARP4 (poly(ADP-ribose) polymerase family member 4)
- CAMK1D (calcium/calmodulin dependent protein kinase ID)
- ITGA2 (integrin subunit alpha 2)
- ZFP36L1 (ZFP36 like 1 zinc finger CCCH-type)
- RAD51B (RAD51 paralog B)
- ABCC3 (ATP binding cassette subfamily C member 3)
- COL4A5 (collagen type IV alpha 5 chain)
- TBC1D22A (TBC1 domain family member 22A)
- CACNA2D1 (calcium voltage-gated channel auxiliary subunit alpha2delta 1)
- PHF21A (PHD finger protein 21A)
- TTC28 (tetratricopeptide repeat domain 28)
- MARCKS (myristoylated alanine rich protein kinase C substrate)
- RAP1GAP2 (RAP1 GTPase activating protein 2)
- H1-0 (H1.0 linker histone)
- CMIP (c-Maf inducing protein)
- CCDC88A (coiled-coil and HOOK domain protein 88A)
- WSB1 (WD repeat and SOCS box containing 1)
- BMPR2 (bone morphogenetic protein receptor type 2)
- NFIB (nuclear factor I B)
- EXT1 (exostosin glycosyltransferase 1)
- PMEPA1 (prostate transmembrane protein, androgen induced 1)
- CDH4 (cadherin 4)
- SLC22A3 (solute carrier family 22 member 3)
- NHSL1 (NHS like 1)
- DDX60L (DExD/H-box 60 like)
- MAML2 (mastermind like transcriptional coactivator 2)
- TAS2R14 (taste 2 receptor member 14)
- CYP24A1 (cytochrome P450 family 24 subfamily A member 1)
- NT5C3A (5'-nucleotidase, cytosolic IIIA)
- CLMN (calmin)
- ATP10A (ATPase phospholipid transporting 10A (putative))
- NR5A2 (nuclear receptor subfamily 5 group A member 2)
- MYOF (myoferlin)
- MACF1 (microtubule actin crosslinking factor 1)

Gene list: ERK5-IN-2_A549
ERK5-IN-2 perturbation in A549 cell line (Tahoe Therapeutics)
